# BRD-K66287173

Organism: Homo sapiens
Source: Harmonizome dataset LINCS L1000 CMAP Chemical Perturbation Consensus Signatures
Set type: small molecule perturbation
Association: gene-small molecule associations by differential expression of gene following small molecule perturbation
Measurement: gene expression by L1000 assay

Increased expression (225):
AGL, ZNF395, PSMD5, CHN2, ZMYM2, CLPX, BMAL2, SNX7, ENTREP2, VENTX, UTF1, BRD1, DUSP22, PCGF3, CYRIA, FAIM, RUSC2, HIC2, TZMP1, GABRA5, ATP11B, NUDT11, AOAH, FNBP1, SNX27,
PER2, CHST11, MTMR9, INTS13, RIOX2, LDB2, MAN1A2, HS3ST3A1, ADGRE2, NDST3, NOL11, GRIK3, UBE2D2, SLC3A1, PTPRD, SDHD, ABCC9, FOLH1B, CTAGE11P, CAMK1G, ARHGEF38, GMEB1, KAT6B, MATK, NDUFB6,
VIP, TTLL12, CAB39, DYSF, LSP1, CAAP1, RAD51, CEBPD, ATP5ME, TSPAN2, FAM153A, EGR1, CHRM3, RC3H2, FANCI, DUSP7, ZFAND3, THOC7, DSG2, MRPL57, TNFRSF17, MAP2K4, SRSF5, RXRA, FPR2,
BORA, SPARC, VPS13A, LIMK2, BTBD1, TSC22D2, NDUFA6, MGAT4C, MRPL46, PTPRN, SEC61G, MYOM2, CDC6, DMXL2, RRM2, TNRC6B, ARFGEF1, EFR3A, RPL39, SPINK2, PEX5L, SHISAL1, RNF44, MRPL22, HMGXB4,
CDH8, MOK, NDUFS1, OR3A1, KCNA3, ADAMTS5, DPPA4, RPP14, SLC36A1, SVIL, CKAP2, PRDX2, SMC2, TDP2, STAT1, TFDP1, STK38L, EFCC1, PAN2, ADM2, SNAP29, NDUFB4, AQR, STAP2, LPAR4,
NLRP3, C10orf95, PGF, TLR8, BPTF, MRPS18B, UBE2G1, RTF1, SEPHS1, NYX, RALB, CUL3, KCNJ8, COX7C, OTOR, LILRA1, UQCR10, TENM1, CRYBG3, CALB1, CPSF7, AUNIP, FH, GPR3, CHRM5,
NDUFA5, IGFALS, SLC18A1, PIN4, PEX26, MCAT, SLC12A2, CACNA1C, MFHAS1, TMA7, CCIN, BRME1, MLNR, NANOG, B9D1, RAB21, IL12A, MAB21L4, CDH10, RFC3, ANKRD2, PLS3, THOC5, HEPH, P2RY2,
NDUFB3, OR10J1, SMARCE1, MACROH2A1, ZFAND5, LY6H, MRPS22, PGBD5, RYR3, ERBB4, RPRD2, CDC42EP1, ZBTB7C, TIMM13, TMEM11, GATA6, EGR2, NUDT9, ADAM30, RAB22A, R3HDM2, KLHL4, ASPN, HMGXB3, SLC22A8,
BZW2, PCMTD2, SIX6, EMC9, FXN, USP3, MAPKAPK3, ACADM, USP25, WBP11, CLINT1, ZXDC, PILRA, INTS3, NAA50, ARSF, ADGRB3, YARS2, GNB3, ATP5F1D, GPR22, ABCC5, EMILIN1, MRTFA, REXO2

Decreased expression (217):
FUT2, HLA-DRB6, FTL, SEMA4F, MDK, FAT1, CTNS, HLA-DMA, HTATIP2, TM7SF2, ARNT2, GPD2, SCAMP3, PCGF2, HP, AZGP1, MCOLN3, HBB, HLA-DQB2, PRKAA2, AKT1, RAB8A, IKBKB, FN3KRP, TYR,
MAN2B1, DMBT1, GPR143, MAGED2, ULBP1, TMEM9B, C4BPA, F13A1, RRAGB, ZNF280B, PLA1A, TRPV1, KCNA4, DENND2B, STXBP1, MAGI2, PIR, AP2A2, KAZALD1, APAF1, MBD5, NEDD4L, GAD1, NAV2, FCGBP,
USP11, TTC39A, ZC2HC1C, KIF5C, WFDC2, AQP5, LAMA1, ASAP3, LTF, RAP1GAP, HS3ST1, CCL2, RELN, CCDC92, WNT16, APLNR, SAE1, ABCA3, SQSTM1, MS4A5, CD151, SGK2, LCMT1, HOXB2, LYRM1,
HSPB8, FGG, TSR2, RNASE1, GCNT3, TMEM120B, BMP4, UBQLN2, C3, SMUG1, CIB2, ALOX5AP, RNFT2, MSX1, PSMD13, ZNF23, QSER1, L3MBTL1, CRYM, FRMD4A, GOLGA2P5, ERCC2, ITIH3, ZNF862, PTPRF,
KLHL1, MFAP3L, ATP6V0E2, TPP1, HAMP, RAMP3, KAZN, PRAF2, PMP2, CHAD, CRTAP, F3, IRAK4, SEMA5A, NPC2, SLC17A5, LEF1, RET, CD207, NISCH, SEC24B, SERPINA3, ZDHHC4, PLA2G4C, VAMP8,
UST, TBX6, DDX52, MPL, SCGB1A1, ANKZF1, FANCA, RSAD1, AFF3, SNX13, ATP2C2, HLA-DPA1, CAND2, SELENBP1, BAG1, ZNF112, AGMAT, SLC67A1, BCKDHA, SRR, DAB2, LAPTM4B, XPO6, PPME1, BIRC3,
MOCOS, FGF9, MLANA, HCLS1, TCIRG1, SYBU, H2AC13, TBC1D16, SLC38A7, ANKRD40, SULT1A2, RUBCN, PPP2R5A, FAM171A1, LIG1, RNMT, LRRC36, SLC5A7, HABP4, DCPS, TPD52L1, HMCES, BRINP2, EGF, LYZ,
ARFIP2, USP20, ZNF821, RNASE6, LMF1, NUP93, NAP1L4, CEP131, GUCY1A2, PJA1, VIPAS39, SLC39A8, GPRC5B, RND3, KLHL25, SLC35A2, SLPI, VPS26A, ELMO3, MPPE1, HSD17B3, GLB1, NSFL1C, IL24, VIM,
VAMP3, FIG4, FIBP, FNBP1L, FMO2, QRSL1, ADCYAP1R1, SPINK5, MET, NIPSNAP1, TRAF3, PYGL, MKLN1, FMO4, TBC1D13, CDK16, C1orf115
